Organism: Homo sapiens
Source: Harmonizome dataset LINCS L1000 CMAP CRISPR Knockout Consensus Signatures
Set type: gene perturbation
Association: gene-gene associations by differential expression of gene A following perturbation of gene B
Measurement: gene expression by L1000 assay

Increased expression (249):
RPS4Y1, EIF1AY, SYNGR3, KDM5D, SSBP2, GAPDH, BRCA1, CHKB, JCHAIN, DLK1, FCGBP, CLCA1, CDCA4, CDH1, MUC4, PLBD1, PADI2, LTF, RAB25, LAPTM4B, RNASE6, CST7, CASP10, PTPN22, AGR2,
RPS5, MAP2K6, CTSG, ARHGAP15, SCNN1A, ENTPD1, RRS1, MYB, ALDH5A1, USP7, MLF1, CCNA2, SLC37A4, CRYBG1, SFTPA2, OLFM4, DPYD, DIRAS3, PIP5K1B, AMD1, JPT2, MAGT1, CD177, ABCG2, ENC1,
NPIPB3, PRDX4, GPR65, RNASE2, SAMSN1, MGAM, NPEPL1, CD48, GSTO1, RGS1, DHRS11, PTPRN2, DMBT1, FABP1, POLE2, CSTA, SKIC8, LAPTM5, A2M, TMX4, HMGB3, OPN3, TNFRSF17, CAMK2N1, COA3,
SPON1, SERPINA1, ZNF652, COX7B, SNX10, GPM6A, ZG16, DLGAP5, ENO2, TUBA1A, DDX3Y, MARCKS, SI, GNG7, GALNT1, SPARC, LSM2, WDR7, GGH, KIFAP3, LST1, SFTPD, CLC, ADAMDEC1, FGFR3,
SLC22A4, TSNAX, MEN1, SLC26A2, PITX3, NOC3L, ITGAE, RBM3, AP2B1, RNASE3, RPA3, PSMB3, PCSK1N, ASCL1, PLCB1, HP, ENO1, CRELD2, HOPX, SATB2, COPS4, TMEM14B, ELF3, CCNA1, HSD11B2,
APOO, MS4A3, CEBPD, KCNN4, IMPDH2, CHP1, NME4, LRRC17, MRTFB, BPI, NCF4, PUF60, FAM162A, CETN2, ALOX5AP, TPSAB1, HOXB6, BEX1, CCL5, KLRB1, SLA, DCK, KRT20, APOBEC3B, AHCYL2,
SGMS1, PRKDC, ATRAID, TRMT2B, TM9SF3, DPYSL3, GINS1, PMP2, RBM34, COQ2, SLC26A3, FAR2, TADA2A, CST3, GIMAP4, FZD5, SIDT1, PLIN3, LEFTY1, SEPHS1, PGD, MCM6, RALB, OTULINL, GPM6B,
KRT1, CD1D, C1orf54, COCH, GALNT12, HADHA, GALC, PEX2, AP3B1, TMEM158, STAB1, LSP1, SPOCK2, HOXB5, BMPR1A, KYAT3, HOXB7, SULT1B1, PON2, DEFA4, SLIT1, C9orf40, GIMAP5, KIF20A, HMMR,
RHOT1, ARL3, SDHAF3, KIF15, AKR7A2, GMFG, DCXR, NSL1, CHP2, GUCA2A, LTBP1, TCTN3, KIF11, CDC42, DLEU1, GPA33, ASH2L, HERPUD1, ID4, TMEM106B, TARP, C1QA, KIF4A, BUB1, AGA,
SKAP1, C1QB, PTPRZ1, CNOT4, SNRPG, GPR171, LSM7, MS4A12, CA12, SPAG16, SLC27A2, COMMD10, CPA3, HMBS, DMAC2L, ERAP2, FXYD3, ATP5F1C, AOAH, TCEAL1, TMEM38B, BIN2, FAM3C, KRT18

Decreased expression (250):
XIC, GOLGA8A, PLAAT3, HSPA1A, ASS1, CRYAB, SLC38A1, ZDHHC6, SGK1, INHBA, CXCL5, G0S2, FHL1, AZGP1, CITED2, RTN2, LIMCH1, MYBPC1, HOXC6, KRT7, CXCL8, TGFBI, PLK2, FABP4, CDKN1A,
PROM1, PKD1P1, NEAT1, MTUS1, HMOX1, UCP2, MX1, CSRP2, BICC1, GDF15, LOX, MCM2, ALDH7A1, CALD1, PLIN2, RND3, SCGB2A2, MMP3, KLHL41, ACADVL, TMSB15A, NPIPA1, ARHGAP29, STAT6, ADAMTS5,
ABLIM1, STC2, PLSCR3, GNG11, TIMM22, H2BC12, ADGRL2, PAN2, THBS2, PFKFB3, AMOTL2, HNRNPA1, PTPRM, HSPB8, ALDH1A3, LUM, MYL2, ZNF281, PNN, ADAMTS1, CCN3, PTGIS, KLF2, KLF6, MAB21L1,
POLR2D, MMP1, LMO2, CYB5R2, CXCL6, IFI44, OXA1L, VAMP1, ASPN, FADS3, CCNL2, GNAI1, CAVIN3, JAK1, NFIB, SLC16A6, DDX3X, ACTA1, MYO1B, DNAJB2, RUNX1T1, PEG10, BTF3P11, UGT2B28, SLC38A2,
DMTF1, PLIN1, MPDZ, RABGGTB, TTN, CXCL1, MN1, PDE4DIP, AKAP8, ZNF423, TNFRSF10B, POSTN, RBPMS, SERPINB2, DKK1, PNISR, SULF1, EGR1, CHAC1, BGN, PDLIM5, PXDC1, RPL10, ZFPM2, RFTN1,
TNNI2, GNAS, MIR22HG, IRS1, GRK5, MET, SPON2, TFRC, MFAP5, PSCA, COL10A1, KLHL24, LYZ, CD40, MYL1, ADIPOQ, CEMIP, EHD3, GREM1, GAS1, OGT, HAUS3, WDR19, TNNC1, STC1,
WSB1, DOCK9, HSPB7, PILRB, TNFRSF21, AOPEP, ANTXR1, IFIT1, SCGB1D2, CUX1, ASPH, SERPINB8, CEBPB, MMP2, RSRC2, THBS4, TIMP1, TBX3, SASH1, TBC1D9, ANXA10, IL1B, XAF1, HOXC10, IFI44L,
CCNG2, PPP1R15A, HECA, CEL, DNMT3A, ADIRF, KRT17, VTCN1, PDZK1, GPNMB, DST, TFPI2, CTSA, PLXNB2, SERPINB5, AOX1, ARMCX1, GCH1, DAB2, CKM, ZFC3H1, KRT23, PROCR, MORC4, MYOZ2,
ZNF83, COL1A1, TNNI1, RAP1GAP2, BHMT2, OSBPL10, SGCE, IFI6, ZBTB35, CDV3, LHFPL6, DNAJA3, ZRSR2, NCOA3, PIEZO2, SH3BGRL3, PTGS2, HYAL1, NKTR, SPOCK1, MEIS1, SLCO4A1, SOX4, TAGLN, GPX7,
SAMD4A, C2CD2, HSPA9, TNNC2, CAPN3, TPM2, RBM39, RELN, COMP, WIPI1, PDE10A, ANXA3, KRT14, FZD4, CD55, IL6, AKR1B1, SIM2, RARRES2, MGLL, SIK1, RASA4, SKIC2, DEPTOR, HSPB1

Gene list: NCR3
natural cytotoxicity triggering receptor 3. The protein encoded by this gene is a natural cytotoxicity receptor (NCR) that may aid NK cells in the lysis of tumor cells. The encoded protein interacts with CD3-zeta (CD247), a T-cell receptor. A single nucleotide polymorphism in the 5' untranslated region of this gene has been associated with mild malaria suceptibility. Three transcript variants encoding different isoforms have been found for this gene.[provided by RefSeq, May 2010] (NCBI Entrez Gene Database, 259197)
Link: https://ncbi.nlm.nih.gov/gene/259197
